Organism: Homo sapiens
Source: CM4AI KOLF21J CRISPRi Gene Perturbation Atlas, Harmonizome

Up-regulated genes (192):
C3orf80, TAT, CCDC42, KLK3, NPR3, MAGEB2, ASPHD2, CXorf65, SDR16C5, ICOSLG, TMEM232, KLRB1, PRSS21, SMIM32, KCNH3, TOR1B, IFNE, MMP12, NRN1, PHF20, EMX2, SUN3, BLM, ELAVL3, YTHDC1,
LBX2, SSTR5, ASCL1, TMEM52B, PTGFR, WDR13, CDCP2, ZKSCAN2, LRRTM1, SETD2, SYNJ1, OTOL1, NTSR1, C8orf89, CCDC85A, LRRC73, TMPRSS12, ACP7, RAB44, DKK1, S100B, STAB1, C1QL3, NR1I2, CLCA4,
NUTM2B, TMEM106C, DOC2B, ANGPTL1, NPBWR1, TMEM271, GNA15, SP100, PAGE4, DOK2, ERG, LRRC46, DHRS7C, GFAP, VCX, RGS22, SLITRK6, LY6K, EIF2S3B, RERGL, RRM2B, FPR1, PNLIPRP3, ADGRF5, MZB1,
PAX3, CLEC4G, ADH7, ZPLD1, LRRIQ3, SEC16A, SCN2B, CST1, SYNJ2, SETSIP, FBXO9, C11orf97, RNF39, ART1, KLK4, C3AR1, REELD1, NUTM2A, AADACL3, SNX31, IRX1, SERF1A, DIPK2B, GPBP1L1, OR52N2,
ITLN1, GARIN6, MINDY4B, CSAG2, PRND, SCNN1G, NOTCH2NLR, CFAP57, PRPF40A, KCNC2, TRPM8, TSR3, ITGA8, ABHD15, MYOC, LMOD2, MS4A12, CBFA2T3, DNMT1, TMPRSS11D, HSBP1L1, MYOM3, ENTPD8, SENP1, OVOL3,
MC5R, PLPP4, SLC36A3, THSD1, PADI6, FAF2, SOX9, CFB, TRAPPC13, CEACAM5, MYF6, LYLDT1, OTOP2, MESP1, SLC6A12, CYP4F12, GOLGA6C, CLDN22, ASIC3, CAPN9, CATSPERH, SEPTIN14, CHST10, PDK4, CTSE,
DDX21, NGB, GRK1, CASP4, NWD2, CPLX4, GCSAML, MYOCOS, TDRD10, GUCY1A1, HES3, C11orf96, RAB6D, CENPP, FOS, CCL27, DUXB, POU5F2, SLC16A8, TMIGD3, SST, CR2, SCG2, FIMP1, EPOP,
RHPN1, CD300LG, B3GALT2, FAM228A, CFAP97D2, CATIP, TPPP, MBOAT4, OR2J3, PCDHGA4, ANKRD34C, GPAT2, FADS6, FABP9, SPNS1, FMO3, C8B

Silenced gene: ZNF587B
